# Dmso Epz6438 Cd34 Hspcs GSE144131 1

Organism: Homo sapiens
Source: Enrichr library RNAseq Automatic GEO Signatures Human
Set type: genes differentially expressed between conditions of a GEO RNA-seq study

Up-regulated or higher (250):
LTB, TMC6, MACROH2A2, CALR, ZYX, GLUL, PHPT1, PHB1, LGALS1, P4HB, PPIB, HDC, DDAH1, BACE2, KLF6, ITGAX, DHX38, PPP5C, PNP, MRPS9, POLD4, PSMB10, ISYNA1, TRAPPC5, NPIPA1,
MTX1, COPE, AC008074.1, POLR2E, PTGER4, HLA-E, RP11-468E2.1, CH507-42P11.8, LIF, MPO, IDH3B, SLC25A1, MRPL14, SCMH1, IFITM2, ACSS2, H4C14, JCHAIN, PSMD8, NT5DC2, PRTN3, CKAP4, LSS, FOSB, MTND2P28,
IGHD, AC138969.4, LMNA, MRPL41, FASN, TRH, NHERF1, UNC119, CD74, HSPBP1, DNTTIP1, SLC39A7, VPREB1, RP11-134F2.8, CSF1R, FSTL1, GAL, GPI, ADGRG5, CD4, MS4A4A, TRAPPC2L, PLXNB2, NME4, IGF2BP1,
NPIPB5, CFD, PDLIM1, JUN, MIF, H1-0, HBD, ECHDC2, CHLSN, NME1-NME2, CYC1, PRG2, SLC25A39, FBLN1, STIP1, ANXA5, SHKBP1, LAMC1, SLC16A3, SOCS3, LYL1, PSMC4, IGKC, IRF8, DEF6,
RPS28P7, ARRDC3, RP11-542C16.2, TLN1, SF3B4, CIAO2B, P2RX1, CST3, UCHL1, HDAC5, SPR, SLC18A2, TIPARP, ITGB2, ALDOA, LSP1, EIF3I, ZDHHC12, NDUFS7, NELFCD, ITGAD, PRMT1, KCNH2, TSC22D3, PPP1R11,
ZNF511, CENPV, ARAP1, PRRC2A, ADA, ABHD17A, DPM2, DPYSL3, EXOSC10, DTX4, PSMC3, SMO, ANKRD18B, PERP, MT2A, MPEG1, IGFBP2, CNN3, PGP, DLK1, EIF3C, CORO1A, DHRS9, ARHGEF40, SRRT,
CAPNS1, PTOV1, RASGRP2, GPR27, CPNE7, FZD3, PODXL2, MVD, TECR, CYBB, FOXM1, CARS2, STEAP3, HLA-B, STRA13, SPATA20, CTNNBL1, H1-10, PPDPF, IMPDH1, SIGMAR1, NADSYN1, GAPDH, METTL26, RALY,
CALM3, TUBG1, MRPL12, AAAS, DCANP1, ITGAL, ANKRD13D, HYOU1, FBLN2, NID1, OBSL1, MTCH1, TSPAN4, LST1, OLIG1, FDPS, GPX7, OAF, ZNF385A, ARHGDIA, RPL18A, PSMD3, RPS26, UBC, FMNL1,
PTMS, C1orf198, HSD17B7, MYBL2, MED25, PLD4, ADAMTSL4, RNF126, CNRIP1, IGLL1, STXBP2, PRPF8, SEPTIN8, COX8A, CTC-435M10.3, TMEM161A, ABCB8, FJX1, EMD, FADS1, MVK, POLD2, UROS, ACOT7, PRDX2,
RPL35, FADS2, ACY3, QPRT, CDC20, HLX, NOC2L, LY6E, UNC93B1, ISOC2, CSRNP1, ODC1, CTSZ, INF2, GATM, AUP1, CNBD2, ARL4A, PSMB7, IPO4, TRIM26, SLC17A9, KLF4, IFI30, PPP1R15A

Down-regulated or lower (250):
FYTTD1, TERF2IP, PROM1, PTBP2, PDE7A, APOOL, RCN2, B4GALT6, AMFR, SLC5A3, PUM1, MDM2, RAB27B, MTPN, RP11-949J7.8, SSBP2, ZHX1, PPP1CB, MREG, TMED8, CCPG1, ZDHHC20, KAT6B, MSI2, CTD-2021K4.1,
RAB3D, RPL9, RNF145, FBXL3, DEPTOR, ABHD17B, RP11-641D5.1, MAX, SARAF, RDX, SPTLC2, KLRG1, TSPYL1, GNG11, LAPTM4A, SYPL1, SLC20A1, HOXA9, RBM15, NAP1L1, POLR1F, ZNF680, NFE2L2, LNPEP, TM9SF1,
SDE2, JADE1, THAP5, B3GNT2, ARID4B, DRAM1, ZBTB44, MAT2B, DAAM1, SELENOH, THBS1, TAPT1, CD109, SUCNR1, SP3, C6orf62, IL1B, SSR1, HINT1, TMT1A, TEX30, SERINC5, ELK3, SMS, SAT1,
GPBP1L1, CNOT6L, HIPK1, PRKACB, FGFR1OP2, RNF146, P4HA1, FAM161B, SUZ12, RNF149, CD93, SDCBP, CCNI, BCAT1, DENND11, TMEM59, CNOT8, CDK17, GUCY1B1, SLC4A7, ST8SIA4, DNAJC25-GNG10, MTF2, RNF13, DCK,
MARCHF6, ITM2A, CARD8, PTPN11, TM6SF1, DDX55, RBM26, CD69, RPSA2, TNFSF4, HMGN3, LEMD3, BAZ1A, PCMTD1, CD200, APOL6, UXS1, RDH11, SLC7A11, ANO6, S100A4, RPL17-C18orf32, KMT2A, ZMYM2, AKTIP,
BCL11A, SPAST, ARL6IP1, SERPINE2, SERINC1, ATP6V1A, ABCB10, TOX, LSM5, CAMLG, NPR3, TES, DNAJB6, UBE2B, CDK6, LCLAT1, ZNF146, SELENOT, KIFBP, PSAT1, CLEC7A, TNRC6A, HYCC2, CD47, SLC7A1,
KLHL24, BNIP2, CNST, NUDCD2, RYBP, MGAT2, LRIF1, BRI3BP, DR1, SMAD4, UBQLN2, NT5C3A, GALNT7, HENMT1, RSBN1, ZNF770, RNF24, SLC38A2, RRM2B, TNPO1, ZBTB7A, PDIK1L, ATAD1, DAPK1, ETV6,
RIPOR2, C7orf25, DENND10, UBTD2, COMMD6, GET1, SUB1, DCTN4, PPP1R12A, ERLIN2, TAOK3, BIVM, SEC62, CRK, GNAQ, PPM1B, RP11-452N17.1, ZBTB35, AMD1, TNFSF13B, CD44, ABRACL, SPHAR, ANKRD12, ATP1B3,
SAMSN1, MAPK1IP1L, TMEM123, PTP4A2, RSL24D1, GCSAML, NOG, SIPA1L3, KLF10, ESCO1, LPIN2, EBPL, PRDX3, SERPINB9, TBC1D15, HSD17B11, FHIP2A, YIPF4, KBTBD7, ME1, MAGT1, MTHFD2, LYSMD2, SORL1, SPINK2,
FAM217B, ANAPC13, MRPS6, TSPAN3, RPA3, TWSG1, CHSY1, MSL2, POC1B, RAP1B, LBR, PCMTD2, PCLAF, WTAP, CNEP1R1, ERLEC1, SMARCA2, MCMDC2, SWAP70, PI4K2B, PDCL, PLAC8, TRIM37, APIP, CELF1

Study: GSE144131
